CPD001 MCF7 6H-tamoxifen citrate-10.0
Homo sapiens, Enrichr library LINCS L1000 Chem Pert

Set type: genes differentially expressed after treatment with a drug or compound
Resource: https://clue.io/

Up-regulated or higher (28):
- CIB2 (calcium and integrin binding family member 2)
- CRCT1 (cysteine rich C-terminal 1)
- PRKAR1A (protein kinase cAMP-dependent type I regulatory subunit alpha)
- NUP133 (nucleoporin 133)
- EPHB2 (EPH receptor B2)
- ADAM28 (ADAM metallopeptidase domain 28)
- EZH1 (enhancer of zeste 1 polycomb repressive complex 2 subunit)
- CAPRIN1 (cell cycle associated protein 1)
- DYNLL1 (dynein light chain LC8-type 1)
- DENR (density regulated re-initiation and release factor)
- DHRS12 (dehydrogenase/reductase 12)
- C6orf62 (chromosome 6 open reading frame 62)
- ESRRA (estrogen related receptor alpha)
- DUOX2 (dual oxidase 2)
- AMBP (alpha-1-microglobulin/bikunin precursor)
- DYNC2LI1 (dynein cytoplasmic 2 light intermediate chain 1)
- NRTN (neurturin)
- CGREF1 (cell growth regulator with EF-hand domain 1)
- GATA3 (GATA binding protein 3)
- BBS7 (Bardet-Biedl syndrome 7)
- EDNRA (endothelin receptor type A)
- CSNK1A1 (casein kinase 1 alpha 1)
- FAM120A (family with sequence similarity 120 member A)
- ERG28 (ergosterol biosynthesis 28 homolog)
- ABCA2 (ATP binding cassette subfamily A member 2)
- PSMA7 (proteasome 20S subunit alpha 7)
- NRSN2 (neurensin 2)
- ARID1A (AT-rich interaction domain 1A)

Down-regulated or lower (40):
AASS ABCC5 ASMTL CALU CDC42EP4 CEP76 COL4A3 COMMD8 COPS7B COPS8 CUL9 DPY19L2P2 GOLT1B IL13RA1 KIF18B L1CAM LAMB4 LAMC3 LIMCH1 MTMR8 NOX4 OGT OPRM1 PGAM1 PGGT1B
PKLR PPP1R14B PRKCI PTPN21 RREB1 SLC26A1 SLC27A3 SLC29A1 SMYD3 STK38 TANC2 TFAP2A TMT1A WWC2 ZNF768
